Set: Selinexor _NCI-H2347
Species: Homo sapiens
Database: Harmonizome dataset Tahoe Therapeutics Tahoe 100M Perturbation Atlas
Description: Selinexor perturbation in NCI-H2347 cell line (Tahoe Therapeutics)
Set type: drug perturbation
Association: gene-drug perturbation associations by differential expression of gene following drug perturbation
Measurement: gene expression by RNA-seq

Increased expression (100):
HSP90B1, HSPA5, ERO1A, NDRG1, SDC4, ARRDC3, TSC22D2, HSP90AB1, G0S2, PLOD2, BHLHE40, FAM13A, PARP14, PCLO, HMGB2, CTNNB1, HSPA8, RYBP, STAT1, HILPDA, LDHA, GPRC5A, ZFP36L1, NAMPT, UPP1,
ENO1, ATP1B1, CANX, XPO1, GAPDH, FAM162A, PABPC1, DSPP, FOS, PDIA4, MSN, TXNIP, CALR, TMSB4X, OGA, NPM1, SQSTM1, EZR, TNFRSF10D, FXR1, SLC2A3, IGFBP3, S100A6, EEF1A1, CCNG2,
SLC5A3, BZW1, KHDRBS3, CTSB, DDX60, MXD1, EMP1, BNIP3L, STEAP4, EEF2, SSBP2, CAPZA2, HNRNPA1, FHIT, AHNAK, DUSP6, PDIA6, HSPA4L, NFKBIZ, SLC2A1, DSG2, HNRNPA2B1, APLP2, FOSL1, ADAM9,
MT2A, PPME1, TFPI2, FOSB, EIF2AK2, H1-0, ADM, TMED2, ICAM1, NFKBIA, AHNAK2, IFI16, YBX1, RNF150, TFRC, HERC5, NUP58, PGK1, RLF, PPP1R15A, EGLN1, YWHAG, SEMA3B, SCNN1A, KLF10

Decreased expression (100):
- POTEF (POTE ankyrin domain family member F)
- RPL35A (ribosomal protein L35a)
- FTL (ferritin light chain)
- TMSB10 (thymosin beta 10)
- FN1 (fibronectin 1)
- DCBLD2 (discoidin, CUB and LCCL domain containing 2)
- ACTG1 (actin gamma 1)
- ERBIN (erbb2 interacting protein)
- EXT1 (exostosin glycosyltransferase 1)
- RPS23 (ribosomal protein S23)
- RPS13 (ribosomal protein S13)
- LPP (LIM domain containing preferred translocation partner in lipoma)
- DTNA (dystrobrevin alpha)
- GOLGA4 (golgin A4)
- PTMA (prothymosin alpha)
- RPS29 (ribosomal protein S29)
- RPL23 (ribosomal protein L23)
- TPT1 (tumor protein, translationally-controlled 1)
- ZSWIM6 (zinc finger SWIM-type containing 6)
- EFNA5 (ephrin A5)
- RPS8 (ribosomal protein S8)
- RPL9 (ribosomal protein L9)
- KMT2C (lysine methyltransferase 2C)
- STRN3 (striatin 3)
- RPL31 (ribosomal protein L31)
- RPS25 (ribosomal protein S25)
- LIMCH1 (LIM and calponin homology domains 1)
- RCOR1 (REST corepressor 1)
- ANKRD17 (ankyrin repeat domain 17)
- MAP4 (microtubule associated protein 4)
- SMURF1 (SMAD specific E3 ubiquitin protein ligase 1)
- AKAP13 (A-kinase anchoring protein 13)
- SEC31A (SEC31 homolog A, COPII component)
- CCND1 (cyclin D1)
- SH3KBP1 (SH3 domain containing kinase binding protein 1)
- VCL (vinculin)
- IFI27 (interferon alpha inducible protein 27)
- ASH1L (ASH1 like histone lysine methyltransferase)
- FBXO34 (F-box protein 34)
- NIPBL (NIPBL cohesin loading factor)
- RPLP2 (ribosomal protein lateral stalk subunit P2)
- ZFAND3 (zinc finger AN1-type containing 3)
- RPL34 (ribosomal protein L34)
- ZBTB20 (zinc finger and BTB domain containing 20)
- HLA-B (major histocompatibility complex, class I, B)
- RPL37A (ribosomal protein L37a)
- PRRC2C (proline rich coiled-coil 2C)
- PPP2R3A (protein phosphatase 2 regulatory subunit B''alpha)
- FBXO32 (F-box protein 32)
- SETD5 (SET domain containing 5)
- PTK2 (protein tyrosine kinase 2)
- KDM2A (lysine demethylase 2A)
- TMEM165 (transmembrane protein 165)
- NUMB (NUMB endocytic adaptor protein)
- MBNL1 (muscleblind like splicing regulator 1)
- FNDC3B (fibronectin type III domain containing 3B)
- RPS17 (ribosomal protein S17)
- RPLP1 (ribosomal protein lateral stalk subunit P1)
- TJP1 (tight junction protein 1)
- RICTOR (RPTOR independent companion of MTOR complex 2)
- RPS6 (ribosomal protein S6)
- RPS12 (ribosomal protein S12)
- MYO6 (myosin VI)
- FNIP1 (folliculin interacting protein 1)
- RALGPS2 (Ral GEF with PH domain and SH3 binding motif 2)
- MYO1E (myosin IE)
- KRT7 (keratin 7)
- RBM25 (RNA binding motif protein 25)
- RPL11 (ribosomal protein L11)
- ARID4B (AT-rich interaction domain 4B)
- ENO2 (enolase 2)
- UQCRB (ubiquinol-cytochrome c reductase binding protein)
- ANKRD12 (ankyrin repeat domain 12)
- PDLIM5 (PDZ and LIM domain 5)
- UBE2E2 (ubiquitin conjugating enzyme E2 E2)
- SEMA3A (semaphorin 3A)
- RAB7A (RAB7A, member RAS oncogene family)
- CSNK1A1 (casein kinase 1 alpha 1)
- UBE2H (ubiquitin conjugating enzyme E2 H)
- TAX1BP1 (Tax1 binding protein 1)
- ATP11A (ATPase phospholipid transporting 11A)
- LMO7 (LIM domain 7)
- FUT8 (fucosyltransferase 8)
- RASAL2 (RAS protein activator like 2)
- GBE1 (1,4-alpha-glucan branching enzyme 1)
- MCU (mitochondrial calcium uniporter)
- SIK3 (SIK family kinase 3)
- ZFAND6 (zinc finger AN1-type containing 6)
- TTC3 (tetratricopeptide repeat domain 3)
- YWHAZ (tyrosine 3-monooxygenase/tryptophan 5-monooxygenase activation protein zeta)
- PPP2R5E (protein phosphatase 2 regulatory subunit B'epsilon)
- AGAP1 (ArfGAP with GTPase domain, ankyrin repeat and PH domain 1)
- EIF1 (eukaryotic translation initiation factor 1)
- GSK3B (glycogen synthase kinase 3 beta)
- MAP1B (microtubule associated protein 1B)
- UBAP1 (ubiquitin associated protein 1)
- GPBP1 (GC-rich promoter binding protein 1)
- PTPN12 (protein tyrosine phosphatase non-receptor type 12)
- USP15 (ubiquitin specific peptidase 15)
- DLG1 (discs large MAGUK scaffold protein 1)
